CPC006 HEC108 6H-pifithrin- ?-10.0
Homo sapiens, Enrichr library LINCS L1000 Chem Pert

Set type: genes differentially expressed after treatment with a drug or compound
Resource: https://clue.io/

Up-regulated or higher (32):
- ITGB3 (integrin subunit beta 3)
- CCL25 (C-C motif chemokine ligand 25)
- ALDOB (aldolase, fructose-bisphosphate B)
- ACSBG1 (acyl-CoA synthetase bubblegum family member 1)
- C5 (complement C5)
- PTPN6 (protein tyrosine phosphatase non-receptor type 6)
- GRN (granulin precursor)
- DEXI (Dexi homolog)
- NR0B2 (nuclear receptor subfamily 0 group B member 2)
- AMZ2 (archaelysin family metallopeptidase 2)
- NR0B1 (nuclear receptor subfamily 0 group B member 1)
- CEP97 (centrosomal protein 97)
- PTK2B (protein tyrosine kinase 2 beta)
- KLHL21 (kelch like family member 21)
- HEMK1 (HemK methyltransferase 1, mitochondrial release factors N(5)-glutamine)
- HNF4G (hepatocyte nuclear factor 4 gamma)
- DICER1 (dicer 1, ribonuclease III)
- PHGDH (phosphoglycerate dehydrogenase)
- HADHA (hydroxyacyl-CoA dehydrogenase trifunctional multienzyme complex subunit alpha)
- ADAMTSL3 (ADAMTS like 3)
- SH3BP5 (SH3 domain binding protein 5)
- NREP (neuronal regeneration related protein)
- SYNGR3 (synaptogyrin 3)
- BSPRY (B-box and SPRY domain containing)
- NPAS1 (neuronal PAS domain protein 1)
- HSP90B1 (heat shock protein 90 beta family member 1)
- MPC2 (mitochondrial pyruvate carrier 2)
- CD84 (CD84 molecule)
- NUDT21 (nudix hydrolase 21)
- FAM149B1 (family with sequence similarity 149 member B1)
- ABCA1 (ATP binding cassette subfamily A member 1)
- ZNF586 (zinc finger protein 586)

Down-regulated or lower (17):
ATF2, CALM1, CTNNAL1, DDX47, DLGAP1, DPT, DUSP22, EBLN2, ELAVL1, GPRASP3, ICAM2, IDH2, IMPDH1, RERGL, RNF19A, TNFRSF25, ZNF862
